# CPC006 TYKNU 6H-tl hras26 brd-k01877528-10.0

Organism: Homo sapiens
Source: Enrichr library LINCS L1000 Chem Pert
Set type: genes differentially expressed after treatment with a drug or compound
Resource: https://clue.io/

Up-regulated or higher (138):
- AAK1 (AP2 associated kinase 1)
- PID1 (phosphotyrosine interaction domain containing 1)
- RRAGA (Ras related GTP binding A)
- ACKR4 (atypical chemokine receptor 4)
- NPM3 (nucleophosmin/nucleoplasmin 3)
- PRNP (prion protein (Kanno blood group))
- NPAS2 (neuronal PAS domain protein 2)
- LSM14A (LSM14A mRNA processing body assembly factor)
- PPFIBP2 (PPFIB scaffold protein 2)
- ITGB4 (integrin subunit beta 4)
- PTK2B (protein tyrosine kinase 2 beta)
- ADCY1 (adenylate cyclase 1)
- OPRPN (opiorphin prepropeptide)
- NFIB (nuclear factor I B)
- EIF4B (eukaryotic translation initiation factor 4B)
- HSPG2 (heparan sulfate proteoglycan 2)
- NRL (neural retina leucine zipper)
- CEP72 (centrosomal protein 72)
- PTN (pleiotrophin)
- SOS2 (SOS Ras/Rho guanine nucleotide exchange factor 2)
- ADAMTS8 (ADAM metallopeptidase with thrombospondin type 1 motif 8)
- PTPN21 (protein tyrosine phosphatase non-receptor type 21)
- ITGA8 (integrin subunit alpha 8)
- PPIA (peptidylprolyl isomerase A)
- CD80 (CD80 molecule)
- IL1R2 (interleukin 1 receptor type 2)
- KDM4A (lysine demethylase 4A)
- COCH (cochlin)
- OGDH (oxoglutarate dehydrogenase)
- TCF3 (transcription factor 3)
- DICER1 (dicer 1, ribonuclease III)
- HAVCR1 (hepatitis A virus cellular receptor 1)
- P2RY2 (purinergic receptor P2Y2)
- COX7B (cytochrome c oxidase subunit 7B)
- COX7A2 (cytochrome c oxidase subunit 7A2)
- NPAS1 (neuronal PAS domain protein 1)
- GNAI3 (G protein subunit alpha i3)
- CRBN (cereblon)
- ATP6V0A1 (ATPase H+ transporting V0 subunit a1)
- ATXN10 (ataxin 10)
- KIF13A (kinesin family member 13A)
- PRDX3 (peroxiredoxin 3)
- PLSCR2 (phospholipid scramblase 2)
- GPALPP1 (GPALPP motifs containing 1)
- SYNRG (synergin gamma)
- NR4A3 (nuclear receptor subfamily 4 group A member 3)
- HUNK (hormonally up-regulated Neu-associated kinase)
- JMJD7 (jumonji domain containing 7)
- AGER (advanced glycosylation end-product specific receptor)
- CXXC1 (CXXC finger protein 1)
- DNTTIP2 (deoxynucleotidyltransferase terminal interacting protein 2)
- PDS5A (PDS5 cohesin associated factor A)
- CDK16 (cyclin dependent kinase 16)
- CAPRIN1 (cell cycle associated protein 1)
- NOX4 (NADPH oxidase 4)
- TAF6 (TATA-box binding protein associated factor 6)
- DCAF11 (DDB1 and CUL4 associated factor 11)
- CCKAR (cholecystokinin A receptor)
- TM9SF1 (transmembrane 9 superfamily member 1)
- KLHL20 (kelch like family member 20)
- KCNJ12 (potassium inwardly rectifying channel subfamily J member 12)
- ALMS1 (ALMS1 centrosome and basal body associated protein)
- MGRN1 (mahogunin ring finger 1)
- TCF20 (transcription factor 20)
- ITGBL1 (integrin subunit beta like 1)
- EPS15 (epidermal growth factor receptor pathway substrate 15)
- WDR7 (WD repeat domain 7)
- NUCB1 (nucleobindin 1)
- IGHA1 (immunoglobulin heavy constant alpha 1)
- QKI (QKI, KH domain containing RNA binding)
- IL22RA1 (interleukin 22 receptor subunit alpha 1)
- HUS1 (HUS1 checkpoint clamp component)
- EHD2 (EH domain containing 2)
- IFI44L (interferon induced protein 44 like)
- MRFAP1L1 (Morf4 family associated protein 1 like 1)
- ID4 (inhibitor of DNA binding 4)
- NR2E3 (nuclear receptor subfamily 2 group E member 3)
- ARL2BP (ARF like GTPase 2 binding protein)
- CEP57 (centrosomal protein 57)
- CEP104 (centrosomal protein 104)
- CYP2W1 (cytochrome P450 family 2 subfamily W member 1)
- DPYSL4 (dihydropyrimidinase like 4)
- KIR3DL1 (killer cell immunoglobulin like receptor, three Ig domains and long cytoplasmic tail 1)
- MELK (maternal embryonic leucine zipper kinase)
- PRDX4 (peroxiredoxin 4)
- IDH3A (isocitrate dehydrogenase (NAD(+)) 3 catalytic subunit alpha)
- SYTL2 (synaptotagmin like 2)
- LOC145678
- HSPH1 (heat shock protein family H (Hsp110) member 1)
- NPTX1 (neuronal pentraxin 1)
- CCNC (cyclin C)
- ANK1 (ankyrin 1)
- IFNW1 (interferon omega 1)
- KIF18B (kinesin family member 18B)
- VEGFA (vascular endothelial growth factor A)
- CRK (CRK proto-oncogene, adaptor protein)
- SRCAP (Snf2 related CREBBP activator protein)
- AKAP13 (A-kinase anchoring protein 13)
- CENPN (centromere protein N)
- PATJ (PATJ crumbs cell polarity complex component)
- GNAT1 (G protein subunit alpha transducin 1)
- CUL9 (cullin 9)
- DMWD (DM1 locus, WD repeat containing)
- MRM1 (mitochondrial rRNA methyltransferase 1)
- TDRD3 (tudor domain containing 3)
- WFDC8 (WAP four-disulfide core domain 8)
- QARS
- TCP10L (t-complex 10 like)
- NPRL3 (NPR3 like, GATOR1 complex subunit)
- HMBS (hydroxymethylbilane synthase)
- NAV2 (neuron navigator 2)
- NPR2 (natriuretic peptide receptor 2)
- KIF25 (kinesin family member 25)
- NPM1 (nucleophosmin 1)
- MSX1 (msh homeobox 1)
- NPR3 (natriuretic peptide receptor 3)
- PRKG1 (protein kinase cGMP-dependent 1)
- TRPM3 (transient receptor potential cation channel subfamily M member 3)
- TM4SF1 (transmembrane 4 L six family member 1)
- P2RY14 (purinergic receptor P2Y14)
- PRDM5 (PR/SET domain 5)
- ESR1 (estrogen receptor 1)
- DAPK1 (death associated protein kinase 1)
- ADSL (adenylosuccinate lyase)
- IER3IP1 (immediate early response 3 interacting protein 1)
- ANKRD34C (ankyrin repeat domain 34C)
- ARID4B (AT-rich interaction domain 4B)
- ITGA2B (integrin subunit alpha 2b)
- NPTN (neuroplastin)
- LAMP2 (lysosome associated membrane protein 2)
- ASAP2 (ArfGAP with SH3 domain, ankyrin repeat and PH domain 2)
- RBCK1 (RANBP2-type and C3HC4-type zinc finger containing 1)
- CA3 (carbonic anhydrase 3)
- UTP14A (UTP14A small subunit processome component)
- ODF2 (outer dense fiber of sperm tails 2)
- MAF (MAF bZIP transcription factor)
- DLEC1 (DLEC1 cilia and flagella associated protein)
- CALHM2 (calcium homeostasis modulator family member 2)

Down-regulated or lower (80):
ABLIM1, ADAMTS2, ADH7, AGL, AIMP2, AKAP1, AMDHD2, AOX1, AP4E1, AQP1, ARHGAP25, ASCC3, ASPM, ATN1, BAIAP3, BMP1, BTBD3, BTC, C2, CA7, CALM1, CBX8, CCDC81, CD59, CEP83,
CLN3, CROCC, CYP1A1, CYP2A6, CYP2A7, DNAJB4, EFNB2, EPHA3, ESRP2, ESS2, FAM120A, FAM149A, FEV, FMO2, FOXG1, FRMD4B, FUBP1, FXYD5, GBE1, GP2, GRIN1, GTF2F1, GTSE1, GYS1, HBS1L,
HCN2, HDAC6, HEG1, HROB, HTR3B, INPP1, JMJD6, KCTD5, MAPKAPK2, NALF2, NCK1, NGRN, NUS1P3, POP4, PSPH, QTMAN, RECK, SCARB1, SCP2, SH3BP5, SKIC2, SLC25A14, SMNDC1, STXBP2, TBP,
TSPAN3, YJU2, ZNF821, ZNF862, ZNF91
